Gene set: CPC006 NCIH1836 6H-prostaglandin a1-1.0
Species: Homo sapiens
Database: Enrichr library LINCS L1000 Chem Pert
Set type: genes differentially expressed after treatment with a drug or compound
Resource: https://clue.io/

Up-regulated or higher (117):
PDE4DIP, ADAMTS7, ECHDC1, CLN3, SPP1, APOA1, DKK3, CACNA1I, CLOCK, BICD2, APMAP, API5, ANKRD12, PRY, PARD6B, CIRBP, CLCNKB, BCL2, ATG3, CD8B, WWC2, ITM2B, CALU, ISL1, ADAM11,
OR2W1, EPB41L1, EPS8L1, KCTD5, FMO2, DNAAF11, HCN2, DLG1, CDKN1C, GGA2, IL13RA1, BLVRB, CDK10, HMG20B, OLFML2B, GABRA4, CAPN3, MIIP, PMPCA, PHKB, ZNF787, ST3GAL6, TCF7, SOX4, ATP2B3,
ARID4B, RBM6, NFIL3, ATP5MJ, RAB11FIP2, CCND2, KCNA2, CASKIN2, DNAJC6, KRIT1, CCDC92, CST8, RPS16, AKAP8, ATG9A, ZNHIT6, APOOL, BNIP3L, STUM, TJP1, BFAR, DDX31, AKR1A1, C1QA, ZNHIT3,
MYO1F, INHBE, KAT7, CACNB1, CDC14B, CLDN7, CPNE6, CAPN10, PACRG, HTR3A, CRB1, IQSEC3, ZNF79, TMEM230, CETN2, CD81, KIF20A, ATP11B, CD207, AKR1C1, ARL6IP1, CD40, MTERF3, ZNHIT2, PMAIP1,
GRWD1, ITCH, KCNJ12, MARCKS, CXCR3, MAP2K2, EDEM3, DCAF8, ANK2, CYP2R1, LPGAT1, ALDH3B1, CAV1, ZNF783, OR7C1, RPL31, LBR

Down-regulated or lower (153):
ABAT, ABCC6, ABCC8, ABHD17A, ADGRL4, ADI1, AK2, ALDH4A1, ANKRA2, ANKRD49, ANO10, AOX1, AP3S2, APEX1, APOE, ARMH3, ASIC3, ATF5, ATP2B2, ATP2B3, ATRAID, BCAP29, BCKDHB, BDH1, BECN1,
BMP2, BNIP3, BTD, BTN2A2, C1RL, CACYBP, CAP1, CAPRIN1, CBX8, CCDC33, CCDC40, CCL18, CCL22, CCL8, CD33, CD80, CDC16, CDKN2A, CDKN3, CDX4, CEBPZ, CETN1, CETN3, CFAP410, CHIC2,
CHRNA5, CIAPIN1, CILP, CLEC1B, CNOT6, COCH, CRCT1, CREB1, CRELD1, CRIPT, CST6, CTNNAL1, CTNND1, CUL9, CYLD, DHX38, DKC1, DNAJC13, DNASE1L3, DNMT1, DOK1, DOP1A, DPT, DRAP1, EAF2,
EGFR, ELAVL1, EML3, ENPP1, ERBB2, ESRRA, EVL, EXTL1, F2, FANCI, FASTKD5, FBXO40, FGF14, FGFR4, FNDC11, FOXM1, GABBR1, GAPDH, GAR1, GDPD5, GM2A, GMFB, GMNN, GNL3L, GOLPH3L,
GPD2, GPR65, GRIN1, GRN, GSTK1, HLCS, HNF4A, HSPA9, IARS2, ID2, IGF2BP2, IGF2R, IGHM, IKBKE, KIF5C, KNL1, LCOR, LMO4, LOC145678, LSM14A, MAPK13, MICALL1, MYCBP2, NPAS2, NPRL3,
NRXN2, OXA1L, PARD3, PATJ, PIK3R3, POU3F2, PPIE, RAD9A, RERE, SFRP1, SGCB, SLC25A13, SMAD3, SOS2, STMN1, TASOR, TBPL1, TLCD3A, TLE1, TMEM109, TRAM2, TRPM3, TSPAN4, TUBB6, TXNRD1,
UBR7, USP7, YRDC
